Organism: Mus musculus
Source: Enrichr library SysMyo Muscle Gene Sets
Set type: genes differentially expressed in disease samples or models against controls
Resource: http://sys-myo.rhcloud.com/

Up-regulated or higher (5):
Aunip, Dcaf12l1, Kdm1a, Mme, Tcea3

Gene list: MGS1139 Murine E18 heart Lsd1 KO v WT GSE45583
Study: GSE45583
